Organism: Rattus norvegicus
Source: Enrichr library DrugMatrix
Set type: genes differentially expressed in rat or human cells and tissues after a compound
Resource: https://ntp.niehs.nih.gov/drugmatrix/

Up-regulated or higher (282):
Aadat, Abhd14a, Acadm, Acsm2, Acss2, Acy1, Adam10, Add3, Adipor2, Auh, Akt1, Alb, Ankmy2, Ankrd46, Anp32e, Anpep, Aph1a, Apoo, Arl2bp, Arpc1a, Atg12, Atp5f1a, Atp5mc2, Atp5po, Atp6ap2,
Atp6v0b, Atp6v1a, Atp6v1f, B3galnt1, Banf1, Bcap31, Bkgd, Bnip3l, Bri3, Btbd1, C13h1orf115, C18h18orf32, C1qbp, Calm2, Calml4, Cbx6, Cd63, Cdh1, Cdk11bl1, Cdkn2c, Cds1, Cisd1, Clcnka, Clp1, Cnppd1,
Coa5, Col4a1, Col4a5, Cops9, Coq7, Cox14, Cox5a, Creld2, Cryz, Cul3, Cuta, Cxcl12, Cxcl16, Cxxc5, Cyb561, Cyp2c6, Dao, Dcxr, Ddx50, Ddx6, Dnajc9, Dnpep, Dpp4, Dusp2, Dync1li2,
Dynlt3, Eci3, Egln1, Ehd4, Eif2s1, Eif2s3, Eif5, Emc2, Emc3, Eml2, Epcam, Ephx2, Eps8, Esd, Fam91a1, Fhl1, Folr1, Fst, Fth1, Furin, Galnt2, Gbe1, Get4, Gfm1, Glod5,
Glul, Gsta2, Gstp1, Gucy1b2, H1f0, Hacl1, Hao2, HIAT1, HIST1H4B, Hk1, Hmgb2, Hmgn1, Hmgn3, Hnrnpm, Hpgd, Hspa4, Hspa8, Immt, Irak2, Itm2c, Itpa, Kcna2, Kiaa1191, Kifc1, Pnp,
Lage3, Laptm4b, Ldha, Ldhal1, Lgals3bp, Lig1, Lman1, LOC100125365, LOC103690178, LOC690109, Lrpap1, Ltbp4, Lyplal1, Macroh2a1, Mal2, Manba, Marcks, Mcrip2, Mdh1, Med20, Megf8, Micos10, Mif, Mpc1, Mpp1,
Mrfap1, Mrpl30, Mrps23, Mrps33, Mrto4, Msmo1, Mtarc2, Ndufa3, Ndufa5, Ndufb11, Ndufb8, Nedd4, Nfe2l2, Npc2, Nt5e, Osbpl9, Pacc1, Park7, Pck1, Pdia3, Pef1, Pgam1, Pgap6, Phb2, Pkig,
Plac8, Plbd2, Plcg1, Plekhb2, Plin3, Plod2, Plpbp, Pole4, Pon2, Ppfia4, Ppp1cb, Ppp1r1a, Ppp2cb, Prc1, Psmd11, Ptpn11, Ptprj, Pttg1ip, Pyroxd2, Racgap1, Ranbp1, Rdh16, Rere, RGD1561181, RGD1564906,
Rnf130, Rnf19a, Rps8, Rpsa, Rrp7a, Rtl8a, S100a1, Scamp2, Scp2, Sdcbp, Sdhb, Sdhd, Selenop, Sephs2, Serp1, Serpina3c, Sf3b2, Shisa5, Skap2, Slc25a10, Slc25a3, Slc7a12, Slco1a1, Snn, Snw1,
Snx2, Snx3, Snx6, Sostdc1, Spcs3, Spp1, Spp2, Sppl2a, Sptbn1, Ssr2, Stard7, Stk10, Stmn1, Stmp1, Stt3b, Dst, Sumo3, Swi5, Sypl1, Tbc1d10a, Thap3, Timm10, Timm13, Timm21, Tmem14c,
Tmem183a, Tmem256, Tmem50b, Tmlhe, Tnfsf12, Tomm22, Tpt1, Trappc2, Trnt1, Tsen34, Tspan3, Tst, Tubb4b, Txn1, Txnip, Ubl3, Ugdh, UGT1A6, Umod, Uqcrc2, Uqcrh, Uso1, Vamp5, Vdac2, Vdr,
Vegfa, Vrk3, Wdfy1, Wdr13, Wls, Zfand6, Zfx

Down-regulated or lower (318):
Rps11, Rpl32, Tfrc, Nr1h3, Hmga2, Tacr1, Gsta3, Sparcl1, Wbp2, Kdelr1, Ethe1, Smad5, Btf3, Rab11a, Myh11, Aldh6a1, Scoc, Jun, Idh3g, Rpl29, Acox1, Pah, Rps6, Trir, Osgin1,
Stx18, Rps5, Htra1, Irf2bpl, Tmem252, Gabarap, Fahd1, Mrpl52, Dio1, Pabir1, RT1-Da, Slc22a12, Pnrc1, Cndp1, Capn15, Msrb1, Wbp1l, Ldhb, Psma6, Slc7a7, Napa, Washc3, Atp6v0e2, Grhpr, Fkbp1a,
Pth2r, Ctbp1, Trim28, Ndufs6, Khk, Eef1g, Rps3a, Trappc6a, Mrpl16, Pnpla2, Crtap, Mgll, Rpl10a, Rnh1, Prss8, Acadl, Mtss1, Hrg, Nit1, Lad1, Atp5f1d, Fabp4, Gss, Mgp, Cdc42,
Cbs, Pklr, Akr1a1, Rin2, Ergic1, Prph, Krt7, Tsku, Eef2, Atp5mc1, Tff3, Golga7, Tmed2, Ube2j2, Cyp2e1, Tmcc2, Sult1c2a, Psma5, Mcee, Brd2, Pts, Adora3, Abat, Tmed9, Sccpdh,
Rbbp7, Pum2, Igfbp3, Mmp11, Cmpk1, Csde1, Tcea3, Tagln, Apcs, Tfam, Washc5, LOC302085, Suclg1, Sparc, Nr0b2, Cotl1, Herpud1, Pbld1, Vim, Tmpo, Dpp7, Ephx1, Prodh2, Vps51, Amfr,
Atp5f1c, Thnsl2, Fbxw11, Nptxr, Ctsh, Cth, Hmgb1, Prkra, Anp32a, Psmb4, Rps17, Depp1, Cltrn, Acta2, Pfdn2, Tpcn1, Gars1, Slc66a2, Flna, Ctsl, RT1-DMb, Lyz2, Isca1, Defb1, Haao,
Chmp5, Taldo1, Fbp1, Psmb3, Ndufv2, Zfp36, Tmem134, Eef1b2, Sfrp2, Hspbap1, Tns1, Cfl1, Fos, Sert1, Ccng1, Tcp1, Atp5mc3, Nme2, Apoe, Hibadh, Tbca, Bpgm, Gdi2, Galnt11, Dars1,
Acly, Ip6k1, Ndufb5, Ostf1, Tsc22d1, Rpl12, Pccb, Gatm, Agxt2, Lamp1, Pi4ka, Etfb, Fads1, Ifrd1, Slc29a3, Tgoln2, Rhoa, Popdc2, Fxyd2, Nudt4, Ucp1, Cyb5a, Khdc4, Iah1, Per1,
Ces1c, Slc37a4, Hadhb, Junb, Slc3a2, Tmem51, Arl8b, Pdzk1ip1, Lcp1, Btg2, Rps15, Aoc3, Ikzf5, F3, Fmo1, Bnip2, Gstt3, Rnf10, Cox7a2l, Ier2, Hspa5, Hadh, Rbp1, Fasn, Slc7a9,
Grpel1, Decr1, Map2k5, Pecr, Ndufb7, Zdhhc16, Kmt2b, Cebpd, Igfbp5, Acadvl, Ndrg1, Ilk, Rab29, Luc7l2, Irak1, Eif3h, Mpdu1, Myh9, Rpl39, Oxa1l, Acaa1b, Xpo7, Acaa2, Pxmp4, Pxmp2,
Ezr, Cidea, Sod2, Copb2, Use1, Rac1, Echs1, Sars1, Ca3, Cd74, Nit2, Atp1b1, Slc4a4, Araf, Psph, Slc38a3, Bckdhb, Rpl23, Klf9, Ndfip1, Lamp2, Orai1, Abhd17c, Psmd2, Rab3ip,
Ltap1, Dusp3, Chst10, Prdx1, Alas2, Rps20, Rbis, Top1, Slc22a18, Rpl35a, Alad, Cox8b, Ehd1, Ndufs7, Dusp7, Src, Tardbp, Nnat, Cdo1, Baat, Rida, C1qa, Tob2, Rgs2, Cldnd1,
Macrod1, Ccn2, Nlgn2, Cycs, Calb1, Alcam, Ibsp, Son, Plaat3, Lgals8, Psmc2, Nrep, Dgat2, Canx, LOC494529, Nedd8, Ipo7, PTHR1

Gene list: Cytarabine-487 mg/kg in Saline-Rat-Kidney-1d
